Gene set: CPC001 VCAP 6H-pnu 96415e-10.0
Species: Homo sapiens
Database: Enrichr library LINCS L1000 Chem Pert
Set type: genes differentially expressed after treatment with a drug or compound
Resource: https://clue.io/

Up-regulated or higher (3):
APLNR, HSPH1, TBC1D1

Down-regulated or lower (6):
- AKT3 (AKT serine/threonine kinase 3)
- APOBEC3A (apolipoprotein B mRNA editing enzyme catalytic subunit 3A)
- CLCNKB (chloride voltage-gated channel Kb)
- FTSJ1 (FtsJ RNA 2'-O-methyltransferase 1)
- HESX1 (HESX homeobox 1)
- REEP4 (receptor accessory protein 4)
